Organism: Homo sapiens
Source: Enrichr library LINCS L1000 Chem Pert
Set type: genes differentially expressed after treatment with a drug or compound
Resource: https://clue.io/

Up-regulated or higher (18):
NOTCH1, HTR5A, GCLC, ADH5, CYP2R1, JUN, CGGBP1, DCAF11, CACNA1I, NR4A3, HNRNPA3, P2RY14, CAPN10, COL4A3, DSG2, HTR3A, ALOX5AP, ERAP1

Down-regulated or lower (24):
ACTB, ADAM5, APOA1, ATP8B4, BABAM2, BCL7A, CALY, CCND2, CDC14A, CES3, CHIC2, CYP1A1, DUSP3, JADE2, KIFBP, LSR, LYRM1, MYL9, NUS1P3, ODR4, OPLAH, P4HA2, STAT5B, ZNF862

Set: CPC006 VCAP 24H-BRD-K54256913-10.0
